# LJP005 SKBR3 24H-torin-2-10

Organism: Homo sapiens
Source: Enrichr library LINCS L1000 Chem Pert
Set type: genes differentially expressed after treatment with a drug or compound
Resource: https://clue.io/

Up-regulated or higher (177):
ABCA1, ABCA5, ABCC3, ABCG1, ABHD4, ACTA2, ADM, ADPRM, AKAP9, ALOX5AP, AMIGO2, ARFIP2, ATF4, BACE2, BNIP3L, BRD2, BTG1, CA12, CCNB1IP1, CD55, CDK19, CDK5RAP3, CDKN1A, CGA, CHI3L1,
COBL, COL5A2, CTSL, DDIT3, DENND2D, DEPP1, DLX2, DUSP1, DUSP4, DYNLT3, ECPAS, EFL1, EGF, EIF3D, EIF4B, EPS8L2, ERO1A, FAS, FNTA, FXR1, FZD5, GABARAPL1, GALNT7, GATA3, GBP2,
GCC2, GCNT1, GDF15, GLRX, GOLGA8A, GOLGB1, GPRC5A, GRAMD1C, GSAP, GTPBP2, GULP1, H2AC6, HAL, HBP1, HNRNPD, HOOK2, HSPA2, HTATIP2, ICA1, IDS, IFRD1, IGBP1, IGF2BP3, IKBKB, IL18,
INPP4B, IRS2, ISG20, ITGAV, KDM3A, KDM5A, KHDC4, KLF6, KYNU, LAMA3, LAMP2, LETMD1, LOC100272216, LONP2, LRRFIP1, LXN, MAFF, MAP7, ME1, MGLL, MLPH, MXI1, N4BP2L2, NCOA3, NDRG1,
NEAT1, NMRK1, NUCB2, NUPR1, OFD1, OPTN, OSER1, OXSR1, P2RX4, PDGFRA, PDLIM5, PDZK1IP1, PIK3IP1, PILRB, PIP, POLR1D, PRSS8, PSPC1, QPCT, RAB9A, RAP1GAP, RBM34, RIOK3, RND3, RPL14,
RPL36, RPL4, RRAGC, RRAGD, RSRP1, S100P, SAT1, SCYL3, SDCBP, SFRP4, SH3YL1, SLC7A11, SNHG32, SNX11, SPG11, SQSTM1, SRPX, STAR, STX1A, STXBP2, SWAP70, TAF1D, TANK, TAX1BP1, TBX3,
TDRD7, TENT5A, TEX10, TGM2, THSD7A, TMC5, TMEM63A, TMEM87A, TNFSF4, TOM1L1, TRAF5, TRIM33, TSC22D3, TSG101, TTC17, TUT7, UAP1L1, USP9X, UTP14A, VAT1, VCAN, WASHC4, WIPI1, WSB1, ZKSCAN1,
ZNF277, ZNF451

Down-regulated or lower (158):
ILF2, RAD51AP1, IGL, RBPMS, DTL, TRIP13, ANP32E, HMGB1, PSIP1, ARHGDIB, CCR2, IGHD, KPNA3, EIF4E, HLF, POU2AF1, MELK, CPE, MCM10, CDCA3, IGLJ3, SPRR1A, CDKN2C, PARP2, C1QBP,
PRKCB, CALML3, ADA2, CCND1, IGKV4-1, MCM3, MED21, PFN2, FHL1, SUB1, KRT6A, KRT5, TCF4, IGKC, LMO4, CCND2, MYBL1, CDK1, PBK, LAPTM4B, EBP, UBE2S, JCHAIN, EMP2, MCL1,
LAGE3, BANF1, FGFR3, IGLV3-19, LYZ, SULF1, TRMT5, ASF1B, TYMS, SIVA1, S100A2, ZEB1, TMEM14A, GINS2, FXYD6, CDC25A, CKS2, DUT, KANK1, ZWINT, EFS, RFC3, SKP2, RRM2, CYP4B1,
HMGB2, FEN1, NSD2, PLAC8, PARP1, MRPL19, SPON1, HPRT1, ANPEP, CENPU, LMNB1, H4C3, HNRNPAB, CD24, STMN1, IGLV2-23, ITM2A, CKLF, TMEM109, DSCC1, H2AX, NMU, CYBA, GINS1, RGS5,
HADH, CRIP2, PRKCA, VRK1, POLE2, FGL2, FOXM1, RTN1, GPX3, KRT13, CDK2AP1, MAD2L1, PCNA, SUV39H1, TMEM97, TFDP1, CX3CR1, RBP1, IGKV1-5, IGHM, PITX1, HMGN3, RCAN2, PGRMC1, MYCBP,
PLK1, NCAM1, SRM, SDC2, PCLAF, IL27RA, CORO1A, DBN1, MAOB, CCNA2, TUBB, ATP6V0E2, CDC20, SDC1, CENPA, C3, BIRC5, ADO, RANBP1, SMC4, ID1, CDKN3, MYH11, SPC25, PAFAH1B3,
SHB, HSD17B2, ACOT7, CHST15, TMPO, ID3, ZMIZ1, POLR2E
